Organism: Homo sapiens
Source: CM4AI KOLF21J CRISPRi Gene Perturbation Atlas, Harmonizome

Up-regulated genes (61):
AAR2 ADAMTS7 ADAMTS8 AGBL5 ANKRA2 ATP1B2 BCAN BTBD6 CABLES1 CCDC92B CDC42EP2 CEP250 CKAP2L COL9A1 CSK D2HGDH DTX4 FGF14 GNB5 GPAA1 GPATCH3 GPR155 HAPLN1 HEXA HLA-F
HSPA4L MEGF9 METTL18 MMACHC MTURN NDNF NFS1 NOA1 PAPLN PAQR8 PHF11 POLR3F PPIL6 PVALB RASL10B RELB RINL RIT2 RNF103 RNF212B S1PR3 SCAF1 SLC16A7 SLC30A1 SNTA1
SUSD6 TBC1D9 TCEANC TMEM170B TRIM54 TTC33 VEGFA YJU2B ZNF214 ZNF552 ZNF800

Silenced gene: NRDE2
